# BRD-K17743125_belinostat_MCF7_24_h_0.04_um

Organism: Homo sapiens
Source: Harmonizome dataset LINCS L1000 CMAP Signatures of Differentially Expressed Genes for Small Molecules
Set type: small molecule perturbation
Association: gene-small molecule associations by differential expression of gene following small molecule perturbation
Measurement: gene expression by L1000 assay

Increased expression (40):
F2RL1 PRKCH ARG1 HOPX LCN2 G0S2 IFI27 KLF2 VDAC1 EPHB2 CTSC FOXO4 S100P S100A12 F13A1 UGT2B28 FNBP1L TCF4 THBS4 CORO1A UCP2 LPCAT1 RHOB CEACAM5 IL32
VCAM1 JAM2 S100A9 MFAP2 PLAAT3 1060P11.3 MVP PLA2G2A FBN2 TLE4 STC1 ME1 CXCL12 RUNX1 ACTC1

Decreased expression (32):
- APOBEC3B (apolipoprotein B mRNA editing enzyme catalytic subunit 3B)
- CXADR (CXADR cell adhesion molecule)
- CTSH (cathepsin H)
- HOXB2 (homeobox B2)
- ITGAE (integrin subunit alpha E)
- KIF14 (kinesin family member 14)
- FOLR1 (folate receptor alpha)
- ALDH5A1 (aldehyde dehydrogenase 5 family member A1)
- NUCKS1 (nuclear casein kinase and cyclin dependent kinase substrate 1)
- GDF15 (growth differentiation factor 15)
- DEK (DEK proto-oncogene)
- TIMP3 (TIMP metallopeptidase inhibitor 3)
- RAD51C (RAD51 paralog C)
- PEG10 (paternally expressed 10)
- SERPINF1 (serpin family F member 1)
- MAFF (MAF bZIP transcription factor F)
- DNAJB6 (DnaJ heat shock protein family (Hsp40) member B6)
- CRELD2 (CRELD disulfide isomerase 2)
- PRPF4 (pre-mRNA splicing tri-snRNP complex factor PRPF4)
- GTPBP8 (GTP binding protein 8)
- TSC22D1 (TSC22 domain family member 1)
- TMPRSS3 (transmembrane serine protease 3)
- NPTXR (neuronal pentraxin receptor)
- CPE (carboxypeptidase E)
- CCNA2 (cyclin A2)
- A2M (alpha-2-macroglobulin)
- DNM1L (dynamin 1L)
- LGALS2 (galectin 2)
- TMT1A (thiol methyltransferase 1A)
- ID1 (inhibitor of DNA binding 1)
- CTSB (cathepsin B)
- MSMB (microseminoprotein beta)
